AC-42-LW33_0.01uM
Homo sapiens, Harmonizome dataset NIBR DRUG-seq U2OS MoA Box Gene Expression Profiles

Dose=0.01uM, (S)-3-[4-(4-chloro-phenoxy)-phenyl]-1-(2-methanesulfonyl-ethyl)-4-(3-trifluoromethyl-phenyl)-imidazolidin-2-one (Novartis, 44517931)

Link: https://pubchem.ncbi.nlm.nih.gov/compound/44517931
Set type: drug perturbation
Association: gene-drug perturbation associations by differential expression of gene following drug perturbation
Measurement: gene expression by RNA-seq

Increased expression (9):
PCDHAC1, GNG5, CDC20, ALDH7A1, KRT18, NDUFA11, MYL2, TRMT112, VIM

Decreased expression (41):
- FLNC (filamin C)
- TALDO1 (transaldolase 1)
- SKA2 (spindle and kinetochore associated complex subunit 2)
- DR1 (down-regulator of transcription 1)
- PAPSS1 (3'-phosphoadenosine 5'-phosphosulfate synthase 1)
- SMAD3 (SMAD family member 3)
- ARPP19 (cAMP regulated phosphoprotein 19)
- DNAJC5 (DnaJ heat shock protein family (Hsp40) member C5)
- KPNA6 (karyopherin subunit alpha 6)
- FAF2 (Fas associated factor family member 2)
- TRIM11 (tripartite motif containing 11)
- FBXO22 (F-box protein 22)
- SNX12 (sorting nexin 12)
- HOOK2 (hook microtubule tethering protein 2)
- RCOR3 (REST corepressor 3)
- BHLHE40 (basic helix-loop-helix family member e40)
- GNG12 (G protein subunit gamma 12)
- TFPT (TCF3 fusion partner)
- CDK5RAP2 (CDK5 regulatory subunit associated protein 2)
- STAG2 (STAG2 cohesin complex component)
- DUSP12 (dual specificity phosphatase 12)
- TMEM161A (transmembrane protein 161A)
- VMP1 (vacuole membrane protein 1)
- DHX40 (DEAH-box helicase 40)
- VARS2 (valyl-tRNA synthetase 2, mitochondrial)
- UQCRH (ubiquinol-cytochrome c reductase hinge protein)
- TIMM9 (translocase of inner mitochondrial membrane 9)
- NUPR1 (nuclear protein 1, transcriptional regulator)
- TELO2 (telomere maintenance 2)
- FAT1 (FAT atypical cadherin 1)
- POLR2J3 (RNA polymerase II subunit J3)
- FBXO5 (F-box protein 5)
- TMEM98 (transmembrane protein 98)
- CCDC93 (CCC complex scaffolding subunit CCDC93)
- DAGLB (diacylglycerol lipase beta)
- DHRS2 (dehydrogenase/reductase 2)
- BAG1 (BAG cochaperone 1)
- SEPTIN11 (septin 11)
- CHORDC1 (cysteine and histidine rich domain containing 1)
- CALM3 (calmodulin 3)
- TMEM14A (transmembrane protein 14A)
